# R-112

Organism: Homo sapiens
Source: Harmonizome dataset LINCS L1000 CMAP Chemical Perturbation Consensus Signatures
Set type: small molecule perturbation
Association: gene-small molecule associations by differential expression of gene following small molecule perturbation
Measurement: gene expression by L1000 assay

Increased expression (1):
PCK2
